Organism: Homo sapiens
Source: Enrichr library LINCS L1000 Chem Pert
Set type: genes differentially expressed after treatment with a drug or compound
Resource: https://clue.io/

Up-regulated or higher (40):
- RALA (RAS like proto-oncogene A)
- ZC2HC1A (zinc finger C2HC-type containing 1A)
- DHCR24 (24-dehydrocholesterol reductase)
- BAALC (BAALC binder of MAP3K1 and KLF4)
- BTG1 (BTG anti-proliferation factor 1)
- HERPUD1 (homocysteine inducible ER protein with ubiquitin like domain 1)
- BHLHE40 (basic helix-loop-helix family member e40)
- SOD2 (superoxide dismutase 2)
- RGCC (regulator of cell cycle)
- ARL4C (ARF like GTPase 4C)
- HSPB8 (heat shock protein family B (small) member 8)
- MAP1LC3B (microtubule associated protein 1 light chain 3 beta)
- INSIG1 (insulin induced gene 1)
- TSC22D3 (TSC22 domain family member 3)
- ZFP36 (ZFP36 zinc finger CCCH-type)
- DUSP1 (dual specificity phosphatase 1)
- TCF4 (transcription factor 4)
- TIPARP (TCDD inducible poly(ADP-ribose) polymerase)
- FOSB (FosB proto-oncogene, AP-1 transcription factor subunit)
- NFKBIA (NFKB inhibitor alpha)
- CXCL5 (C-X-C motif chemokine ligand 5)
- MAP1A (microtubule associated protein 1A)
- IER3 (immediate early response 3)
- SAT1 (spermidine/spermine N1-acetyltransferase 1)
- FDFT1 (farnesyl-diphosphate farnesyltransferase 1)
- ATF3 (activating transcription factor 3)
- GLUL (glutamate-ammonia ligase)
- IL1R2 (interleukin 1 receptor type 2)
- GRB10 (growth factor receptor bound protein 10)
- HEY1 (hes related family bHLH transcription factor with YRPW motif 1)
- SLC16A1 (solute carrier family 16 member 1)
- FTH1 (ferritin heavy chain 1)
- CRABP2 (cellular retinoic acid binding protein 2)
- DNAJB9 (DnaJ heat shock protein family (Hsp40) member B9)
- HMOX1 (heme oxygenase 1)
- SELENOP (selenoprotein P)
- ICAM1 (intercellular adhesion molecule 1)
- MAN1A1 (mannosidase alpha class 1A member 1)
- MXI1 (MAX interactor 1, dimerization protein)
- BHLHE41 (basic helix-loop-helix family member e41)

Down-regulated or lower (28):
- HMGB2 (high mobility group box 2)
- PCLAF (PCNA clamp associated factor)
- CCNA2 (cyclin A2)
- CCNB2 (cyclin B2)
- RRM1 (ribonucleotide reductase catalytic subunit M1)
- PCNA (proliferating cell nuclear antigen)
- MCM6 (minichromosome maintenance complex component 6)
- STMN1 (stathmin 1)
- SLCO1B3 (solute carrier organic anion transporter family member 1B3)
- UBE2C (ubiquitin conjugating enzyme E2 C)
- PRC1 (protein regulator of cytokinesis 1)
- COL13A1 (collagen type XIII alpha 1 chain)
- MELK (maternal embryonic leucine zipper kinase)
- PLK1 (polo like kinase 1)
- MCM3 (minichromosome maintenance complex component 3)
- IGFBP7 (insulin like growth factor binding protein 7)
- ITGA6 (integrin subunit alpha 6)
- PARP2 (poly(ADP-ribose) polymerase 2)
- TPX2 (TPX2 microtubule nucleation factor)
- TOP2A (DNA topoisomerase II alpha)
- ASF1B (anti-silencing function 1B histone chaperone)
- ACTN1 (actinin alpha 1)
- ZWINT (ZW10 interacting kinetochore protein)
- CENPU (centromere protein U)
- RRM2 (ribonucleotide reductase regulatory subunit M2)
- H2AZ2 (H2A.Z variant histone 2)
- FEN1 (flap structure-specific endonuclease 1)
- TGFBR2 (transforming growth factor beta receptor 2)

Set: LJP005 MDAMB231 24H-PHA-665752-10
